# Y27632

Organism: Rattus norvegicus
Source: PTMsigDB
Category: sites that change under a treatment, curated by PhosphoSitePlus

Proteins with sites that go down (3):
- Myl12b (myosin light chain 12B): S20 down; T19 down; PMID 15953420, 16763289
- Myl9 (myosin light chain 9): S20 down; T19 down; PMID 15096528, 21887379
- Ppp1r12a (protein phosphatase 1, regulatory subunit 12A): T697 down; T855 down; PMID 16763289, 19261909, 15823093, 17179444
